Organism: Homo sapiens
Source: Harmonizome dataset Carcinogenome Chemical Perturbation Carcinogenicity Signatures
Set type: small molecule perturbation
Association: gene-small molecule perturbation associations by differential expression of gene following small molecule perturbation
Measurement: gene expression by L1000 assay

Increased expression (268):
ABHD4, PPARG, LCN2, HMOX1, HSPA1A, TXNRD1, MCOLN1, KLHL21, FOSL1, TIMP2, SQOR, ABCC5, CIAO3, TATDN2, GPATCH8, MVP, SQSTM1, NOTCH1, P4HA2, CCL2, ADRB2, EPHA3, CBR1, ALAS1, TRAM2,
H2BC12, MUC13, PPP1R13B, P4HTM, KLHL9, MYLK, KEAP1, DYNLT3, VAT1, ABHD6, TEX10, GTF2E2, UGDH, SLC3A2, BAX, DNAJB2, LRP10, RBKS, KIF5C, MAP3K14, NQO1, ADGRE5, PSMD2, PLS1, GNAI1,
ARL14, GPX2, CNPY3, ANKRD12, DHX29, NPC1, SLC36A1, P3H2, SKIC8, GCNT3, SLC29A3, EMC3, AKR1C3, AKR1C1, DNM2, MICALL1, IKBKE, NKX2-5, AARS1, TRIM16, ALG3, DENND1B, ABCB6, RPS6KA1, GAREM1,
FZD7, SERTAD2, GSR, VCPIP1, CARMIL1, IL2RB, LRRC41, SLC38A6, PFKL, PGRMC1, KLRB1, NME8, GABRE, DNTTIP2, ZW10, SMPD3, EPS8L3, TPRA1, CEBPZ, TMEM50A, DUSP3, CTNNAL1, KRT20, B4GALNT1, CGRRF1,
TERF2IP, PARL, IKZF1, ABCC1, AP2M1, WNT5B, RASA4B, DNASE1L3, CYP1B1, DYNC1LI2, ADRM1, BIRC2, LPO, CHEK1, FOXO4, JUN, H2BC21, IL7R, TRPA1, IL6, ITFG1, PSMD9, IL18RAP, PSMD7, TRIM31,
YPEL5, UPF3B, FOXF2, HOXD11, ADGRG3, MUTYH, FASLG, TM9SF2, CTLA4, MCCC1, ZNF423, BAG2, RNASE7, CCDC71, GCLC, GARRE1, PTPN1, FAM110B, ALDH3A1, GADD45A, ARL8B, KCTD9, ITGA9, CD2, ELF4,
ANKRD44, ANGPT1, RNF113A, GOLGA8A, PDE1A, CST5, CCNJL, NAGK, GALNS, CHN1, AKR1B1, CYP4F12, PCDHB16, SPINK1, ATP6V1H, LHFPL2, MPZL1, MSX2, SNAI2, INPP1, HSD11B2, PODNL1, SOWAHC, CLIC5, VILL,
CBX6, STAM, EIF2B5, IQCB1, MUC3B, NID2, HOXD10, UBR2, ZAP70, ANGPTL2, DFFA, ARID3A, RIPOR1, EHBP1L1, LGALS4, RHD, SCPEP1, PIR, WDR44, YTHDF1, NPL, TM4SF20, HCCS, USB1, ABCG2,
SIAH1, SYNPO, FNDC3B, ZMYM1, MCHR1, MTERF3, APBA2, ZNF609, ABCC3, NGF, BBC3, ADTRP, NABP1, EMILIN1, ZNF222, KDM5C, SLC7A11, CTDSP2, TMEM127, ASNS, ABL1, DAPK2, FECH, AGO2, BRF2,
NUAK2, LOC128125814, CD247, TIPIN, METTL4, BDKRB1, SLC4A1, PCBP3, GNPDA1, GHITM, GABARAPL1, LGMN, KCNJ3, PHLDA3, FAT4, GFI1, PCSK5, DNAJA2, GPR65, DEFA4, ARHGAP12, NCALD, NDRG1, IL25, FERRY3,
PSTPIP1, HSPBAP1, DVL3, GNA11, SRC, KAT6B, ACAN, CYCS, CHAMP1, DENND1A, GCLM, TRIP4, TCP11L1, MC3R, TPSD1, CRABP1, ZNF23, CLTC

Decreased expression (218):
PCCB ST6GALNAC2 TRAP1 B4GAT1 COG2 IARS2 PECR SLC5A6 TOP2A PGM1 FGFR4 TIMM9 RPS4Y1 INTS3 STAMBP ISOC1 PKIG LOC124907782 FIS1 ARID5B HADH LSM6 NNT HMGA2 DNM1L
S100A4 PCBD1 PSME1 DNAJA3 MAP7 STK25 PAFAH1B3 AGL HMGCS1 GNAS COG7 PSRC1 LRIG1 C2CD5 NUP85 LBR PROS1 CD320 AZGP1 STMN1 HDAC6 WASHC4 RPRD1A PLCB3 SLC37A4
TMED10 TSPAN4 PSMB8 DDX3Y HMGCR UBE2C ARL6IP4 NARS2 DPH2 OXA1L CCNA2 PARP2 NISCH RPIA NT5DC2 LRPAP1 CDK4 INSIG1 DCK SIAH2 TCEAL4 KHDRBS3 SLC27A5 NUDCD3 NDUFA3
TRAPPC8 MYL6B DMAC2L RAP1GAP2 AKR7A2 PIGN TSPAN6 MED28 KIF14 GRWD1 DDB2 SLC66A2 ZNF692 MYH10 CEMIP2 IGFBP7 UBE3C RFC2 LSM5 HOXA10-HOXA9 BLMH IQGAP2 GFUS ITGB1BP1 PYCR1
POLR2I DECR1 GET1 NFKBIA ESD NAA15 TTC31 FOS NDUFC1 MTHFD1 PFAS USP1 CTSL GCAT MAT1A SERPINE1 MSN PCYT2 PNKP GTF2H5 ENOPH1 GATB ATP5ME ARHGDIB TSEN2
TFDP1 UBL5 HDAC2 DBNDD2 TMEM184C MSMO1 MRPL19 RARRES2 NUDT15 TRMT112 SLC9B2 ADGRA3 NUBPL POLL DHRS1 NDUFAF3 C8A GTF2A1 RPS5 RNF130 EVL MRPS16 TPGS2 BCHE ECHDC2
NDEL1 GLOD4 ASGR1 AASS MACROD1 STAP2 PRAF2 NRIP1 CDK20 LIPC STUB1 KCNN2 AHCY NOP53 ALG8 MCUB ERC2 HERPUD1 MOCS2 SLC35F2 PLK1 CRYL1 CDKN2A WNT7A NSG1
TUBA3E SCN5A TMEM258 SUV39H1 GUCY1B1 DUSP6 COMMD10 HEBP1 ZMYND10 KDM5D LTA4H NFIL3 TBC1D31 NENF MYG1 SDR39U1 E2F8 PPP2R3C EIF1AY RAP1GDS1 UBE2NL RFNG GAMT MAGT1 ICAM2
ERGIC2 SPTAN1 FKBP3 BRINP2 MRPL42 TRIM13 ERBB2 TCTN1 MREG WSB1 HPX LYRM2 NCAPG2 GMCL1 ZMYM3 CDC73 SLC2A2 GYS2

Gene set: CRCGN011_HEPG2_24H:G16
withaferin-a 2.5 um perturbation at 24 h in HEPG2 (Carcinogenome)
